# Acetazolamide_NCI-H2347

Organism: Homo sapiens
Source: Harmonizome dataset Tahoe Therapeutics Tahoe 100M Perturbation Atlas
Set type: drug perturbation
Association: gene-drug perturbation associations by differential expression of gene following drug perturbation
Measurement: gene expression by RNA-seq

Acetazolamide perturbation in NCI-H2347 cell line (Tahoe Therapeutics)

Increased expression (100):
- HSP90B1 (heat shock protein 90 beta family member 1)
- HSP90AB1 (heat shock protein 90 alpha family class B member 1)
- NPM1 (nucleophosmin 1)
- HSPA5 (heat shock protein family A (Hsp70) member 5)
- RNF145 (ring finger protein 145)
- NAMPT (nicotinamide phosphoribosyltransferase)
- FN1 (fibronectin 1)
- PABPC1 (poly(A) binding protein cytoplasmic 1)
- CCNL1 (cyclin L1)
- HNRNPDL (heterogeneous nuclear ribonucleoprotein D like)
- HNRNPA1 (heterogeneous nuclear ribonucleoprotein A1)
- MAL2 (mal, T cell differentiation protein 2)
- FAM13A (family with sequence similarity 13 member A)
- CTNNB1 (catenin beta 1)
- DHX15 (DEAH-box helicase 15)
- MAP4K5 (mitogen-activated protein kinase kinase kinase kinase 5)
- MATR3 (matrin 3)
- HSPA8 (heat shock protein family A (Hsp70) member 8)
- ELL2 (elongation factor for RNA polymerase II 2)
- HNRNPA2B1 (heterogeneous nuclear ribonucleoprotein A2/B1)
- TOP2A (DNA topoisomerase II alpha)
- MYL6 (myosin light chain 6)
- KMT2E (lysine methyltransferase 2E (inactive))
- UBA6 (ubiquitin like modifier activating enzyme 6)
- MSN (moesin)
- HMGB2 (high mobility group box 2)
- TFG (trafficking from ER to golgi regulator)
- TAF1D (TATA-box binding protein associated factor, RNA polymerase I subunit D)
- MARCHF6 (membrane associated ring-CH-type finger 6)
- PAPOLA (poly(A) polymerase alpha)
- NCKAP1 (NCK associated protein 1)
- FXR1 (FMR1 autosomal homolog 1)
- DHX9 (DExH-box helicase 9)
- SET (SET nuclear proto-oncogene)
- NUP58 (nucleoporin 58)
- ASPH (aspartate beta-hydroxylase)
- TPM3 (tropomyosin 3)
- DNAJC5 (DnaJ heat shock protein family (Hsp40) member C5)
- APLP2 (amyloid beta precursor like protein 2)
- DYRK1A (dual specificity tyrosine phosphorylation regulated kinase 1A)
- KDM6A (lysine demethylase 6A)
- LUC7L3 (LUC7 like 3 pre-mRNA splicing factor)
- MIER1 (MIER1 transcriptional regulator)
- GARS1 (glycyl-tRNA synthetase 1)
- BHLHE40 (basic helix-loop-helix family member e40)
- RBPJ (recombination signal binding protein for immunoglobulin kappa J region)
- CDC73 (cell division cycle 73)
- MYH9 (myosin heavy chain 9)
- MAP4K4 (mitogen-activated protein kinase kinase kinase kinase 4)
- YTHDC1 (YTH N6-methyladenosine RNA binding protein C1)
- EIF3A (eukaryotic translation initiation factor 3 subunit A)
- KTN1 (kinectin 1)
- SMG7 (SMG7 nonsense mediated mRNA decay factor)
- ELF3 (E74 like ETS transcription factor 3)
- SPTBN1 (spectrin beta, non-erythrocytic 1)
- MSMO1 (methylsterol monooxygenase 1)
- NAP1L1 (nucleosome assembly protein 1 like 1)
- EEF2 (eukaryotic translation elongation factor 2)
- WAC (WW domain containing adaptor with coiled-coil)
- GPBP1 (GC-rich promoter binding protein 1)
- SREK1 (splicing regulatory glutamic acid and lysine rich protein 1)
- RBM33 (RNA binding motif protein 33)
- EPS8 (EGFR pathway substrate 8, signaling adaptor)
- USP3 (ubiquitin specific peptidase 3)
- ATP13A3 (ATPase 13A3)
- ZNF292 (zinc finger protein 292)
- RLF (RLF zinc finger)
- ANXA5 (annexin A5)
- LRRFIP2 (LRR binding FLII interacting protein 2)
- PNISR (PNN interacting serine and arginine rich protein)
- ADAM9 (ADAM metallopeptidase domain 9)
- PRRC2C (proline rich coiled-coil 2C)
- CLIP4 (CAP-Gly domain containing linker protein family member 4)
- TBL1XR1 (TBL1X/Y related 1)
- HSP90AA1 (heat shock protein 90 alpha family class A member 1)
- HSPA9 (heat shock protein family A (Hsp70) member 9)
- EIF4B (eukaryotic translation initiation factor 4B)
- PPP1R15A (protein phosphatase 1 regulatory subunit 15A)
- FNDC3B (fibronectin type III domain containing 3B)
- RBM39 (RNA binding motif protein 39)
- PCBP2 (poly(rC) binding protein 2)
- PUM2 (pumilio RNA binding family member 2)
- PSMD14 (proteasome 26S subunit, non-ATPase 14)
- DIAPH1 (diaphanous related formin 1)
- HNRNPH1 (heterogeneous nuclear ribonucleoprotein H1)
- RYK (receptor like tyrosine kinase)
- ECT2 (epithelial cell transforming 2)
- RAD23B (RAD23 nucleotide excision repair protein B)
- IPO7 (importin 7)
- RHEB (Ras homolog, mTORC1 binding)
- MIS18BP1 (MIS18 binding protein 1)
- CAPZA2 (capping actin protein of muscle Z-line subunit alpha 2)
- AFDN (afadin, adherens junction formation factor)
- FIP1L1 (factor interacting with PAPOLA and CPSF1)
- PUM1 (pumilio RNA binding family member 1)
- QKI (QKI, KH domain containing RNA binding)
- CHD1 (chromodomain helicase DNA binding protein 1)
- RYBP (RING1 and YY1 binding protein)
- ELP2 (elongator acetyltransferase complex subunit 2)
- ANXA1 (annexin A1)

Decreased expression (100):
GAPDH TMSB10 ITGA2 ACTG1 FTL IFI27 LPP RPL35A LAMB3 FBXO32 NDRG1 TPT1 S100A6 PARP14 IFI6 EXT1 IGFBP3 SOX4 RPL34 S100A10 LIMCH1 IFI16 CSTB LMO7 EFNA5
ISG15 RPLP1 IFITM3 HMGA1 IFITM1 HLA-B TMSB4X WSB1 SAMD4A KRT7 TM4SF1 PTMA CCND1 RPL8 RAB11FIP1 ZFP36L1 LOC112694756 MDK TPM4 HLA-A CD2AP MX2 DDX60 ZSWIM6 ZBTB20
S100A9 SMURF1 BASP1 LY6E LMNA POTEF KRT19 VCL RRBP1 P4HA1 SERPINB1 DSG2 AHNAK H1-0 RNF213 HSPB1 GNAS RPS19 COXFA4L3 RALGPS2 TPI1 PLSCR1 ETV6 RPS21 KRT8
RPS24 MX1 MAP3K13 MAML2 RPS23 RPL30 STAT1 ARHGEF3 EIF2AK2 AP3B1 INPP4B CTSB MYO1E GOLGB1 ATXN1 RAI14 RPLP2 EIF1 RPL37 IFIH1 RPL32 ERO1A SP100 F11R RPS13
